# NR2F2

Organism: Homo sapiens
Source: CM4AI KOLF21J CRISPRi Gene Perturbation Atlas, Harmonizome

Up-regulated genes (237):
ABCC11, ABHD1, ABTB1, ADAM2, ADAM8, ADGB, ADRA1A, ADTRP, AGBL4, AKAP8L, AMPH, ANKEF1, ANKRD36C, APCDD1, APOF, AQP4, ARHGDIG, ARL5C, ARMH2, ASB4, B4GALNT2, C16orf78, C17orf107, C1orf87, C1QTNF7,
C20orf202, C22orf23, C6orf58, C8orf89, CASQ2, CBLN3, CCDC172, CD164L2, CD177, CD19, CD86, CDK5RAP2, CDO1, CES4A, CFAP47, CLEC14A, CLEC2A, CMKLR1, CMTM5, COL25A1, COQ10A, CPM, CPNE5, CRX, CSTPP1,
CTXND2, CYP1A1, CYP2A6, CYP2C19, DCAF12L2, DES, DND1, DPH6, EDN1, ERVV-2, FAM186A, FAM240C, FAM81B, FMO3, FOSB, FRMPD2, FSCB, GABRA1, GABRA4, GAPDHS, GAREM1, GBP3, GBP6, GDF6, GIGYF2,
GMFB, GNB3, GOLGA6L7, GPD1, GPR137B, GSTT2B, GUCY1B1, H2AC25, H2BC1, H3-5, HCLS1, HEXD, HIGD1C, HLA-DPA1, HMGB4, HPR, HRH1, HS3ST6, HSD17B13, ICAM2, IMPG2, INSYN1, INTS3, IRX1, ISL1,
ITGB2, ITIH2, KLHDC1, KLHL35, KLRF1, KY, LAMP5, LBHD1, LGALS14, LIPC, LOC122526780, LPO, MAS1, MDFIC2, METRN, MPP1, MR1, MRPL40, MSMP, MTERF4, MUC20, MYL10, MYO7A, NECTIN4, NEDD8,
NHLRC4, NIPA1, NKX3-1, NLRC3, NLRP14, NOD2, NR1I3, NSMCE2, NT5C1A, NUTM2F, OAF, OAZ3, OLIG2, OOSP3, OR2A12, OR2AG1, OR52N5, OR6B1, ORM2, P2RY13, PCDHB11, PCDHGA2, PCDHGA7, PCDHGB3, PDE12,
PF4V1, PGAM4, PGC, PKD1, PLD6, PLGLB2, PLIN1, PLK5, PM20D1, PODN, PPP1R14D, PPP3R2, PRB3, PRDM13, PRDM16, PRRT1B, PRSS22, PSAPL1, PSCA, RAB35, RASGEF1A, RHAG, RIMBP2, RND3, RWDD4,
S100A3, SAYSD1, SCN9A, SF3B4, SFRP4, SHOX2, SLC22A1, SLC2A2, SLC38A8, SMCO2, SMIM22, SP6, SPATA9, SPATS1, SPEG, SPRYD4, SRD5A2, SRGN, STING1, STON1, STPG3, STYXL2, SULT2A1, SULT6B1, TACSTD2,
TAL2, TENT5C, TEX38, THPO, TLR5, TM4SF19, TMCO2, TMEM132A, TMEM196, TMEM67, TMOD4, TNR, TOR3A, TRHR, TRIM2, TSHB, TSN, TSPAN8, TTBK1, TTC9B, TUBGCP3, TWIST1, UNC93A, USH1G, VAX1,
VIT, VPREB3, VWA5B2, WNT16, ZAR1, ZBTB16, ZC3H12D, ZDHHC12, ZNF195, ZNF441, ZNF804B, ZNF843
